# CPC015 A549 24H-fenretinide-10.0

Organism: Homo sapiens
Source: Enrichr library LINCS L1000 Chem Pert
Set type: genes differentially expressed after treatment with a drug or compound
Resource: https://clue.io/

Up-regulated or higher (31):
- AAGAB (alpha and gamma adaptin binding protein)
- ADH5 (alcohol dehydrogenase 5 (class III), chi polypeptide)
- AMACR (alpha-methylacyl-CoA racemase)
- ARHGAP35 (Rho GTPase activating protein 35)
- ARID1A (AT-rich interaction domain 1A)
- ARID4B (AT-rich interaction domain 4B)
- ASMT (acetylserotonin O-methyltransferase)
- ASPN (asporin)
- ATP6V1E1 (ATPase H+ transporting V1 subunit E1)
- AURKA (aurora kinase A)
- BAIAP2 (BAR/IMD domain containing adaptor protein 2)
- BBS9 (Bardet-Biedl syndrome 9)
- BHLHE40 (basic helix-loop-helix family member e40)
- BTBD7 (BTB domain containing 7)
- CASP6 (caspase 6)
- CCP110 (centriolar coiled-coil protein 110)
- CIDEB (cell death inducing DFFA like effector b)
- CLDN7 (claudin 7)
- CTBP2 (C-terminal binding protein 2)
- EMC7 (ER membrane protein complex subunit 7)
- F3 (coagulation factor III, tissue factor)
- GABRP (gamma-aminobutyric acid type A receptor subunit pi)
- GAP43 (growth associated protein 43)
- GRB7 (growth factor receptor bound protein 7)
- IGLV6-57 (immunoglobulin lambda variable 6-57)
- NOSIP (nitric oxide synthase interacting protein)
- NPC1 (NPC intracellular cholesterol transporter 1)
- PHKB (phosphorylase kinase regulatory subunit beta)
- RALGDS (ral guanine nucleotide dissociation stimulator)
- SNCA (synuclein alpha)
- SPATA6 (spermatogenesis associated 6)

Down-regulated or lower (60):
- KAZALD1 (Kazal type serine peptidase inhibitor domain 1)
- COMMD8 (COMM domain containing 8)
- CILP (cartilage intermediate layer protein)
- RETREG2 (reticulophagy regulator family member 2)
- KATNA1 (katanin catalytic subunit A1)
- CHP2 (calcineurin like EF-hand protein 2)
- PGRMC1 (progesterone receptor membrane component 1)
- CARD10 (caspase recruitment domain family member 10)
- COL4A3 (collagen type IV alpha 3 chain)
- TRAM2 (translocation associated membrane protein 2)
- YRDC (yrdC N6-threonylcarbamoyltransferase domain containing)
- IDH3G (isocitrate dehydrogenase (NAD(+)) 3 non-catalytic subunit gamma)
- KCND3 (potassium voltage-gated channel subfamily D member 3)
- DLG3 (discs large MAGUK scaffold protein 3)
- CASP1 (caspase 1)
- EPHB2 (EPH receptor B2)
- BTD (biotinidase)
- TMEM230 (transmembrane protein 230)
- CDC42EP4 (CDC42 effector protein 4)
- HADHA (hydroxyacyl-CoA dehydrogenase trifunctional multienzyme complex subunit alpha)
- CXCL2 (C-X-C motif chemokine ligand 2)
- MAP3K12 (mitogen-activated protein kinase kinase kinase 12)
- LOC100505960
- PSMD10 (proteasome 26S subunit, non-ATPase 10)
- EPHA3 (EPH receptor A3)
- NR4A2 (nuclear receptor subfamily 4 group A member 2)
- EXT1 (exostosin glycosyltransferase 1)
- TADA3 (transcriptional adaptor 3)
- ABCC5 (ATP binding cassette subfamily C member 5)
- APMAP (adipocyte plasma membrane associated protein)
- FBXL15 (F-box and leucine rich repeat protein 15)
- INVS (inversin)
- IL17RC (interleukin 17 receptor C)
- ANK1 (ankyrin 1)
- PIN1 (peptidylprolyl cis/trans isomerase, NIMA-interacting 1)
- COPZ1 (coat protein complex I subunit zeta 1)
- STK38 (serine/threonine kinase 38)
- IMPG1 (interphotoreceptor matrix proteoglycan 1)
- PTMA (prothymosin alpha)
- CMAS (cytidine monophosphate N-acetylneuraminic acid synthetase)
- HMOX1 (heme oxygenase 1)
- EPS8L1 (EPS8 signaling adaptor L1)
- ADRA1A (adrenoceptor alpha 1A)
- IL16 (interleukin 16)
- PCM1 (pericentriolar material 1)
- AGL (amylo-alpha-1,6-glucosidase and 4-alpha-glucanotransferase)
- ITGA10 (integrin subunit alpha 10)
- HLA-DRA (major histocompatibility complex, class II, DR alpha)
- KRT31 (keratin 31)
- ITSN1 (intersectin 1)
- DPF2 (double PHD fingers 2)
- C6orf62 (chromosome 6 open reading frame 62)
- CD58 (CD58 molecule)
- NR4A3 (nuclear receptor subfamily 4 group A member 3)
- GNG5 (G protein subunit gamma 5)
- TRPM3 (transient receptor potential cation channel subfamily M member 3)
- PLEKHH3 (pleckstrin homology, MyTH4 and FERM domain containing H3)
- ITCH (itchy E3 ubiquitin protein ligase)
- COPS7B (COP9 signalosome subunit 7B)
- DDX27 (DEAD-box helicase 27)
